Organism: Homo sapiens
Source: Harmonizome dataset NIBR DRUG-seq U2OS MoA Box Gene Expression Profiles
Set type: drug perturbation
Association: gene-drug perturbation associations by differential expression of gene following drug perturbation
Measurement: gene expression by RNA-seq

Increased expression (12):
RPL31 PPDPF CLPP CTU2 GNA12 KRT17 PCBP2 GPC1 LMNA HSPB1 LAS1L HSD17B10

Decreased expression (12):
ITGA7 TSG101 RPL30 EIF2S1 RUNDC1 YWHAH UBAP2 PLAU BORCS6 ANXA8L1 MAGEA12 NME4

Gene set: AA-70-VU13_1uM
Dose=1uM (Novartis)
